Colistin-121 mg/kg in Water-Rat-Liver-5d
Rattus norvegicus, Enrichr library DrugMatrix

Set type: genes differentially expressed in rat or human cells and tissues after a compound
Resource: https://ntp.niehs.nih.gov/drugmatrix/

Up-regulated or higher (273):
Psmd2, Rbm10, Ceacam1, Trim5, Cth, Dmgdh, Cdipt, Cdh17, Dnase1l3, UGT1A6, Tmem254, Nit2, Comt, Sdc2, Ugt2b15, Irf2bpl, Mst1, Phlda3, RGD1565889, Smim14, Cyp2c22, Eci3, Timm8a1, Echs1, Rab17,
C4bpb, Gckr, Abcb11, Lamp2, Derl1, Tmed9, Hao2, Cp, Cxcl12, Slc25a30, SULT1C1, Sdhd, Marchf6, HIST1H4B, Alad, Nedd4l, Prodh1, Spcs3, Ttn, Ppa1, Suclg1, Nlgn2, Aadat, Ammecr1l, Helz2,
Tmem134, Rhoa, Glod5, Hacl1, Fbp1, Dhtkd1, Kat2b, Rps3a, Cfi, Csnk1d, Stt3b, Enpep, Azgp1, Adi1, Rpsa, Galnt11, Cyp3a9, Papss2, Bckdhb, Psma5, Pon1, Crem, Adh7, Dlc1, Slc10a1,
Rpl10, Acadm, Gnai3, Ccdc47, Msmo1, Fbxw5, Atp5po, Dpyd, Rnf2, Insig2, Pgam1, Itpa, Cpeb4, C2, Bzw1, Atg12, Cyb5a, F5, Ahdc1, Apoc1, Cyp51, Fmc1, Popdc2, Acox2, Hp,
Sult2a1, Amacr, Gnmt, Srd5a1, Cyp2f4, Stradb, Pawr, Cavin3, Serping1, Fabp7, Rbp1, Bet1, Rapgef4, Cmtr1, Csrp1, Eif5, Rida, Adh1c, Rnf5, G0s2, Cdh1, Serpina3m, Canx, Abcc2, Slc39a8,
Srsf11, Cox14, Dab2ip, Sert1, Mgst1, Lrp1, Napa, Sc5d, Slco2b1, Txnip, Smagp, RT1-Da, Plpbp, Clp1, Tsen34, Kynu, Pgrmc1, Cyp2c6, Selenbp1, Smpd1, Dstn, Abcb6, Nfib, Slco1a1, Ece1,
Acsl1, Rarres2, Sdf4, Mgat4b, Cept1, Nr1h4, Ctsc, Hprt1, Id3, Nek7, Gjb1, RGD1564906, Ranbp1, Nr3c1, Prdx1, Gpbp1, Calm2, Cops9, Cycs, G6pc1, Lamtor2, Scp2, Dusp3, Tmed2, Tbce,
Slc27a2, Pecr, Ap1ar, Psmb3, Gsap, Ppp1cb, Cops4, LOC682398, Fth1, Slc22a7, Cdo1, Ctsl, Atp5mc2, Maob, Auh, Egfr, Nedd4, Rps6, Acp2, Il1rap, Selenop, Phb2, Carhsp1, Nudt16, Ephx2,
Cstb, Copz1, Pdia4, Uso1, Sumo3, Fabp1, Cyp1a2, LOC100125365, Otc, Akr1a1, Nnt, Mcee, Vdac3, Zbtb7a, Uox, Znrf1, Gk, Birc2, Uqcrc2, Igfbp3, Acox1, Tmem176a, Sigmar1, Atp5pb, Hsd17b6,
Cyp2c11, Smad5, Psma1, Zfyve21, Tmem50a, Osbpl9, Rbm8a, Cyp2e1, Cdc50a, Osgin1, Ube2b, Serpind1, Apoa2, Adamtsl4, Ugp2, Ndufa3, Ddx6, Ndufaf8, CES5, Tle5, Akr1d1, Hmga2, Cyp4f6, Slc38a4, Srsf5,
Adhfe1, Gstm1, Smim7, Rpl10a, C17h6orf62-ps1, Inhbe, Onecut1, Stac3, LOC120101643, Chka, Pnp, Acaa2, Cyp3a18, Cnn3, Rmnd5a, Septin9, Map4k3, Rbm39, Cyp3a23-3a1, Wbp1l, Cyp2a2, Pah, C4bpa

Down-regulated or lower (327):
Nme2, Zfand6, Tprg1l, Ndufb7, Tcp1, Klkb1, Pfkfb1, Mpnd, Wdr12, Ran, Snx5, Tram1, Rps17, Plbd2, Agt, Asgr1, Rai14, Stmn1, Gdf15, Gstt3, Mpc1, Etf1, Dusp2, Dcxr, Ces1c,
Rpl35a, Fads2, Ddc, Mrps23, Serpina10, Mif, Dgat2, Serpina3c, Itih3, Acsl4, Txndc15, Upb1, Rps11, Ninj1, Polr2i, Btg2, Rpl23, Gars1, Pemt, Myadm, Sult1e1, Sar1b, Slpi, Hsd3b7, As3mt,
Pklr, Dync1i2, P4hb, Rbbp7, Cmbl, Fcgrt, Acly, Ndufb11, Katnbl1, Clu, C3, RGD1565157, Gsta2, Gsta3, Ang, Cox7a2l, C9, Psmc2, Prdx4, Shmt2, Mrps12, Dhrs1, Pck1, Pxmp4, Khk,
Gbe1, Rps19, Macrod1, Gc, Akap4, Spp2, Creld2, Itih4, Ldha, Agxt2, Cpn1, Bkgd, Cebpa, Atp5f1d, Sod1, Rpl32, Lage3, Tmem97, Herpud1, Rnase4, Lamtor4, Mdh2, C1qc, Txn1, Atp6v0e2,
Kcna2, Ssr2, Icam1, Dpys, Vtn, Enpp3, Ndufa5, Yipf5, Slc22a18, Eef1b2, Gadd45a, Babam2, Fkbp11, Pccb, Cib1, Acat1, Pabir1, Avpr1a, Tubb4b, Gne, Sdhb, Pdia5, Snw1, Lman1, Hadh,
Cideb, Esd, Depp1, Perp, Puf60, Amfr, Rbis, Alb, Dnpep, Fmo1, Gamt, ARD1, Fetub, Mrps24, RGD1561181, Tarbp2, Apoa1, Acta2, Msrb1, Ebpl, Slc22a1, RGD1309362, Faap24, C1qb, Srm,
Masp2, Fam98a, Nupr1, Sds, Decr1, Tsku, Ldhal1, Stard10, LOC366772, Ccl22, Fcna, Hsd17b2, Isca2, Ppcs, Ndufb8, LOC100910973, Sdf2l1, C5h1orf210, Ptpa, Gspt1, Wfdc2, Rrbp1, Apoa5, Cxcl1, Fasn,
Gabarap, Grhpr, Cyp7a1, Aspg, Cfl1, Selenoh, Gmppa, Cnpy3, Ttc1, Lamp1, Atp5mc3, Park7, RGD1563521, Pgap6, Timm13, Cela1, Nr1i2, Stap2, HSD3B, Ung, Slc17a5, Mrps33, Cdv3l1, Mbl1, Naxd,
Slc25a25, Gchfr, Usp5, Hspa5, Akr7a3, Furin, Ccl6, Ncln, Tbca, Immt, Sult1a1, Ei24, Grpel1, Fgb, Sars1, Fam162a, Acsm2, Mtor, Ndufs7, Tagln2, Rpl39, Stbd1, Banf1, Uxt, Dio1,
Retsat, Ctdsp1, Bsg, Rpl29, Hcfc1r1, Tmem205, Psmb7, Ndufs2, Nr1h3, Aox1, Ephx1, Tpt1, Apoe, Hpn, Npm1, Pmvk, Xylb, Selenof, Gadd45gip1, Klf15, Sephs2, Dram2, Prdx2, Tyrobp, Ibsp,
Etfb, Acadvl, Mrpl30, Rps8, Nedd8, Psme1, S100b, Uba2, Cope, Rnasek, Slc37a4, Cdc42, Fam111a, Cuta, Hrg, Mrps25, Hspe1, Egln1, Hmg20b, Psma6, Akt2, Btf3, Tsc22d1, Mrps11, Psmd3,
Cpb2, Slc6a13, Cd74, Serpina3n, Wbp2, Mat1a, Erlin1, Eef2, Gpat4, Rps20, Hspb8, Hspa8, Zfp36l1, Mtarc2, Sparc, Cd302, Tln1, Larp4b, Ubl3, C18h18orf32, Psmb4, Dohh, Psmd4, Clta, Manf,
Ssna1, Mrps5, Ca3, Psmb10, Rpl6, Ahcy, Mag, Churc1, Hspb3, Vkorc1, Ftcd, Prodh2, Prph, Atp5f1c, Zfp36, Gclm, Rrp7a, Uqcrh, Guk1, Gch1, Csad, Fcf1, Fos, Pigr, Gnb1,
Rps10, Asic3
